# Pten KO mouse GSE63625 sample 2582

Organism: Mus musculus
Source: Enrichr library Gene Perturbations from GEO
Set type: genes differentially expressed after knockdown, knockout, mutation or overexpression of the named gene
Resource: http://www.ncbi.nlm.nih.gov/geo/

Up-regulated or higher (316):
2410022M11Rik Mir22hg Miso1 Ccl8 Cdca3 Slc25a32 Ccnb1 Smco4 Ppcs Cpped1 Il1rn Mapre2 Cep55 Dnase1 Ofd1 Zwilch Clspn Pola1 Ighg Cldn12 H2bc21 LOC215866 Cdkn2aip Zswim9 Aurka
4930579G24Rik Abcc10 Kif20a Xkr6 Hmbs Cdca5 Pclaf Tmem218 Ctla2b S100a6 Zfp563 Rps6kc1 Ndc80 Mcm8 Zfp971 Cep15 Klrb1c Penk Psmb7 Susd4 Chia1 Sit1 Zfp11 Ccr8 Mx1
Gng2 Aurkb AA414768 Ckap2l Yme1l1 Mthfs 5430421N21RIK Diaph3 Ankrd6 Gzmb Calhm2 Cdc50b Fhip1a H2bc4 Mvp D130076G13Rik AU016128 Zfp708 Cks2 Ncapg2 Stk39 Mfsd8 Cep250 Sh3gl3 Sostdc1
Hba-a1 Ctla2a Ier5l Rlf Gm7072 Anxa1 Prorsd1 Chst2 Egr2 Trim2 C430002N11Rik Pradc1 Klf10 Crmp1 Lrif1 Bub1 Cdk5rap1 Ccdc181 Gmds Ell2 Nmb Art2a Matn2 Xcl1 Racgap1
Slc16a5 Atad5 Gpalpp1 Cenpe Mlf1 Shcbp1 Trav6-3 Ccl12 Gpr35 Gsc2 Mad2l1 Ddx43 Mtmr2 Fos Fam20a Rnf43 Ccnb2 Eea1 Fhdc1 Rgs16 Sccpdh Cxcr5 Birc5 Shtn1 Actg2
Ift74 Tnfaip8 2900064B18Rik Dsn1 Etfrf1 Plk4 Cenpi Lgalsl Pgm3 Fignl1 Slc7a10 Dkkl1 H1f0 Il4 Mcm3 Gadd45a Zfp317 B4galnt4 St6galnac6 Gmnn Smim48 Ddc Evi2a Ttc16 Polr3c
Pdcd1 Casp1 Sumf1 Smox Ube2c Arxes2 Wdfy1 Kntc1 5033430I15Rik Rrm2 Ramp3 Kif16b Sirt3 Ptpn4 Plekho1 Tpx2 Ncaph Fen1 S100a4 Zfp97 Cysltr2 Grhl1 Csprs Anxa2 Prkra
Vrk2 Hey1 Bcl6 Ncapg Gtpbp10 Dse Baiap3 Cdca8 Pigg Cdkn2c Cops2 Zfp781b Arl6 Tnfsf14 Amy1 Fam43a Naip2 Ect2 Mki67 Mageh1 Cep290 Zfp696 Mthfd2l Arl15 Hmgn5
Cd160 Coro2b Inafm2 Scin Rnf128 Areg Alg13 Tbx21 Zfp870 Tnfsf11 Cxxc5 Dusp1 Smc2 Zfp729a Fam174b Cdkn2a Ccne1 Kif4 Adamtsl2 Mmp14 Kif22 Klhl15 Zfp455 Sec16b Ccne2
Fam241b Pon3 Rnase4 Ramp1 Bivm Ncapd2 Rfc4 Fam217b Il21 C3 Wdr5b Slc66a3 Depdc1a Ift70b AA987161 Txnl4b Rundc3b Mrpl47 Stx11 Cdk1 Tbc1d8b Zdhhc2 9630013D21Rik Plekha8 Cebpa
Trpm4 E430014L09Rik Tmco1 Sgk1 Luzp1 Gna14 LOC67527 Actn2 Jazf1 4930515G01Rik Pmaip1 Homez Niban2 H2-Q1 2810416G20Rik Tk1 Chn2 Pou2af1 Lamp2 Zfp119a Chaf1b Ckap2 3830612M24 Ccna2 Cxcl10
Stambp Tlcd2 Gpatch3 Ca6 Pgm1 Spc25 Cd200r1l Fkbpl Nrbp2 Gdpd5 Cdkn3 C230098O21Rik Trav12n-1 1500009L16Rik Lmod1 Aldh1b1 Jdp2 Gm16525 Cass4 Cd200r1 Alg6 Camk2b Arnt2 Pheta2 Antxr2
C330006P03Rik Ppwd1 Rad51 Hmmr Adat2 Abcb1a Abi2 Il10 Syce2 Ccn4 Igsf23 Maf Phf6 Vma21 Gjb2 Rnf227

Down-regulated or lower (284):
Blnk, Nwd1, Adamdec1, 4930581F22Rik, 5830407E08Rik, Pde2a, 2310050P20Rik, Shisal2b, Tnfrsf21, C1qa, Mapk12, Cfp, Rnasel, Pten, Tut4, Erdr1x, Cpsf6, St8sia6, D5Ertd255e, Ccr9, Bank1, Usp28, Apol7c, Has1, 5830400J07Rik,
A130004G11Rik, Gm19929, Iglc3, Irak2, Gpld1, 4732468M13Rik, Slamf6, Irf6, 5930405F01Rik, D130062J21Rik, Wdfy4, Treml1, C77949, Grifin, B830007D08Rik, Sirpb1a, 9130221L21Rik, Plbd1, Cnn3, Ear2, Gbp2b, C1qc, 9130004J05Rik, Dph5, Ppm1l,
Selp, Pth2, 8430437O03Rik, Spib, Fpgs, Thra, Slc40a1, Iglv1, Tyrobp, Csf2rb2, Mgst2, AL023008, A230071A22Rik, Lgmn, AU018466, Csf1r, Adgre4, Tgfbi, E030024N20Rik, Fmnl2, 7030407O06Rik, Gpr34, BB182297, H2-Aa, F13a1,
Klrd1, LOC553096, A930005H10Rik, Themis2, Xkrx, Clec4n, Mbnl3, Ins2, D5Wsu152e, 5330403D14Rik, Sorcs2, Sh3bp5, D430030G11Rik, Rras2, Gm28042, Myo6, Gsta4, Itgax, AA409087, C130051F05Rik, Pilrb1, Daxx, Lmo4, Sell, 5033423O07Rik,
Tmem176a, S1pr1, Flt3, Tent5a, BC035044, Slc30a4, H2-Eb1, 2900011L18Rik, 9930024M15Rik, Slc11a1, 6720418B01Rik, AU041474, LOC552902, Ms4a4c, Ciita, Mertk, Mtf1, Stk38, D130051D11Rik, Cox6a2, A430102J17Rik, Sap30, Adgre1, Sepsecs, Aldh2,
Lce1h, 4833423F13Rik, Tcstv6a, C130057M05Rik, Cd5l, Hck, Upk2, Ly6c1, Cdcp1, 8030494B02RIK, Plcg2, BB217838, C230085N15Rik, AW987390, A130001G05Rik, C6, 5830456J23Rik, Fcna, Bcl2, Cd74, Ifit1bl1, AU015603, Sqle, Lad1, Ccl24,
Fcgr4, Gm15708, Gm12000, Ugcg, 5430420F09Rik, BC046401, Zmynd8, B930053N05Rik, D9Wsu90e, AW124847, Bcl2l11, C1qb, Wdr75, Sulf2, Rexo2, Slc17a9, Slc3a1, AI451458, 8430437L04Rik, Pld4, Pcolce2, Lncpint, Gm19313, H2-Ob, Gpr15,
C78704, Serpina3n, 9530029O12Rik, Slpi, Cd302, Ms4a1, 9630010G10Rik, Treml4, Krtap5-1, B930025B16Rik, Dbp, Fcer1g, Ly6d, 4930405G09Rik, Txk, Ifitm3, Ca2, Engase, Chdh, Rbm3, Defa-rs10, Fcgrt, Ccr6, GM19576, Atf7ip,
Sytl1, Gm2682, AW046287, Mpeg1, D3Ertd258e, Gm16489, Oxt, Cd79a, Tdrp, Cmah, Mrc1, Reck, Cd68, 9630030I15Rik, Lzts2, Inpp4b, Klk1, D15Ertd509e, Igfbp4, Ccl6, 9330112F22Rik, Gm13043, Sesn1, A630026N12Rik, Tsc22d1,
Alox5ap, Gm4274, Ccnd1, Tmem176b, Sox4, 2310001H17Rik, App, 9930031P18Rik, Mxd1, Qtrt1, Igsf6, 5330406M23Rik, D4Ertd76e, H2-Ab1, Pecam1, D230040J21Rik, B230213L16Rik, Traf3ip2os1, Dnajb8, D10Ertd709e, Fcgr3, Mir17hg, Ifitm6, Epb41l3, 4633401B06Rik,
Itih5, Grk3, A730011C13Rik, Eno3, Ffar2, D530037H12Rik, Plac8, Trf, C130098B18Rik, 5430434F05Rik, Tfap4, 9330115C17Rik, AI480624, Pgpep1l, D15Wsu126e, D630008O14Rik, Ctsh, Pik3r5, Ccdc62, D230019N24Rik, LOC553089, Prss12, Cd163, E030016H06Rik, C430045I18Rik,
6030487A22Rik, Mtss1, Gm2590, Kat2b, A430061O12Rik, Hmox1, Nod1, Hcar2, Ly86

Study: GSE63625
